# Cd1C Encompass Cd5-High Cd5-Low GSE77649 1

Organism: Homo sapiens
Source: Enrichr library RNAseq Automatic GEO Signatures Human
Set type: genes differentially expressed between conditions of a GEO RNA-seq study

Up-regulated or higher (250):
ABCB4, ABHD6, ABLIM1, AC009022.1, AC024592.12, ACP5, ADGRE3, ADGRE4P, AIFM3, AL365273.1, AMACR, ANK1, APOC1, ARAP2, ARHGAP25, ARHGAP5, ARHGEF39, ARL4C, ASAP1, ATP2A3, ATP7A, AUTS2, AXL, BAK1, BASP1,
BCL11A, BCL2L13, BCR, BCRP2, BDKRB2, BEND3P1, BIN1, C1orf162, C8orf44-SGK3, CALCA, CARD11, CCDC107, CCDC50, CCDC62, CD180, CD207, CD22, CD28, CD300LB, CD5, CDH1, CDH17, CDH23, CDK2AP1, CELSR1,
CEP112, CEP131, CHST11, CIDECP1, CLEC17A, CLEC4C, CLIC3, CPPED1, CST7, CTD-2574D22.6, CTPS1, CXCR2, CXCR3, CYFIP2, DCLK3, DENND5B, DHRSX, DHX58, DNAJC4, DUSP4, DUSP5, EFNB1, ELMO1, ENDOD1, ENDOV,
ENHO, EPHB1, EVL, EZR, FAHD2CP, FAM110A, FAM167A, FANCC, FBLN2, FCRL6, FHIP1A, GADD45A, GALR2, GCLC, GDI2, GHRL, GIPR, GNG7, GPC2, GPR146, GPR153, GPR160, GRIP1, GYPC, H3P16,
H4C14, HECW2, HES6, HIP1, HLA-DOA, HLA-DPB1, HLA-DQB1, HOXB3, HOXB4, IDH2, IDH3A, IFITM1, IL16, IL18BP, IL18R1, IL1R2, IL2RG, INPP4A, INPP4B, IRAG1, IRF4, ISG20, ITM2C, KLF8, LBH,
LDLRAD4, LGMN, LILRA4, LITAF, LLNLF-173C4.1, LRRK1, LRTM1, LTB, LTK, LY9, MAD2L2, MAG, MB21D2, MED12L, MEP1A, MGLL, MPV17L2, MS4A6E, MSLN, MSR1, MTMR12, MYOM1, NFATC2, NR4A3, NRARP,
NUMBL, OFD1, P2RY14, P3H2, PCED1B, PDLIM1, PEA15, PITPNC1, PLVAP, PLXNC1, PMM1, PNO1, PON2, PPP1R14A, PPP1R16B, PRKCH, PRR5L, PTGDR2, PTGER4, PTP4A3, PTPN22, PXDC1, RAB29, RAB8B, RAD51AP1,
RBBP8, RBM38, RHOC, RNF141, RP1-34B20.4, RP11-1070B7.1, RP11-345J4.5, RP11-347C12.3, RPS2P32, SCD, SCN9A, SDS, SEL1L3, SEMA3C, SEMA7A, SETBP1, SGF29, SGO1, SHF, SIGLEC10, SIGLEC6, SLC23A3, SLC24A4, SLC39A10, SLC41A2,
SLC44A2, SLC4A3, SLC7A11, SMAGP, SMIM11, SMOC1, SMPD3, SNX18, SP140, SPATS2L, SPIB, SPOCK2, STON2, SVIP, TBC1D9, TCEA3, TCF4, TECRP1, TENT5C, TGFBR1, TIPARP, TLR10, TMCO4, TMEM265, TNFRSF25,
TNFSF9, TNRC18P1, TRABD2A, TRPC6, TSEN54, TSGA10IP, TSTD1, TTYH2, TUBA1A, TUBA1B, UBE2F, UNC119, UPF2, UST, VASN, YDJC, ZC3HAV1, ZEB1, ZHX2, ZNF439, ZNF503, ZNF582, ZNF594, ZNF703, ZNF709

Down-regulated or lower (250):
KCNN4 SLC9A7P1 MCEMP1 UBXN11 NKG7 TBC1D2 CRIP2 FXYD6 C5AR1 SLC22A4 RP11-500M8.7 RUSC2 S100A8 FFAR4 NHS CCR1 OLR1 DPYD ACOX2 CISH ZNF697 LAMP1 SYNGR1 RHOBTB3 EHD4
SLC43A1 WWC2 PLD1 LAYN NYNRIN EEPD1 ASB9 LDLRAD3 APLP2 LY75-CD302 EPB41L3 ABCA1 MAPK7 KCNE1 MAFB AGPAT4 NCR3LG1 LAMB2 MITF FCN1 MAN1C1 VCAN TESC SPHK1 APOA2
OAF GIMAP8 NCF4 LAMP5 MYC ITGA5 PLPPR2 ABTB3 CKAP4 SLCO3A1 GAB2 NRG1 ARHGAP12 HEG1 FAM110B MMP19 SPR KCNE3 UCN2 HOMER3 PALLD CAMSAP1 ALOX15B CYB561 TREML4
MLKL CD14 ELL2 MTURN FGD6 STX1A ZNF395 LRP3 IRS1 S100A9 IRAK2 RFX2 TMOD2 GK5 KIF13A TREM1 SMAD6 CLEC4E SLC1A3 MMP14 CD163 CD209 ARAP3 PID1 PTAFR
SLC22A15 PPFIBP1 PIP5K1B IL1RN PLEK2 TTLL4 CATSPER1 FRY LDLR SWAP70 DOK3 PDLIM7 SGMS2 VSIG2 PLXND1 SERINC2 H4C15 ADGRD1 DMXL2 ATP2B1 GRK5 TANC2 TLR2 OLFM1 SFXN3
SLC11A1 GPX7 IKBKE TM4SF19 CD109 HPCAL1 SCPEP1 HK3 F13A1 FMN1 ARHGEF40 TOMM40L SERPINA1 NLRP1 ITGA7 PTGER2 SAPCD2 TOM1 CLIP4 ASAP2 JPH4 MAPRE3 SMIM3 ARHGEF10L HELZ2
RNASE2 CHST13 FOSL1 CAVIN3 SLC25A37 CLEC11A CDRT4 MMP17 RAB37 IL10 HOXB6 NLRP3 NETO2 CCDC159 BST1 TLR4 RNF152 AGTRAP PHLDA1 LAMB3 CCDC71L CD84 VPS37B UAP1L1 PTPN13
HPSE PARM1 QPCT IGKV3-20 KAZALD1 PRKD2 CLMN RETN NCS1 MTSS1 NECTIN2 NLRP12 AQP3 MN1 SOCS2 DGKZ ACVR1B ACVRL1 RAB44 PLCB1 E2F3 TMBIM1 RASAL2 INPP1 KLHL21
ZNF281 PILRA RNF215 ICA1 CPVL TMX4 ADAMTS10 VEGFA STAB1 FNDC3B ATP10A MTMR11 CTD-3214H19.16 IL15RA NAB2 CCDC149 CACNA2D4 IGKV4-1 CDR2L ALKBH1 ADAM17 STING1 ME3 GIMAP1 SORL1
RIN1 HAL PTGES SEMA3F BMP2 ASPH G0S2 EHD1 NIBAN2 ZNF823 PLXNA2 FCER2 IER5L SGTB ATP13A3 CAMK2D APBB1 GPR84 BHLHE41 UNC13B PCSK5 PARVB RRAS2 IGLV1-44 SMARCD3

Study: GSE77649
